Organism: Homo sapiens
Source: CM4AI KOLF21J CRISPRi Gene Perturbation Atlas, Harmonizome

Up-regulated genes (215):
ZNF99, SULT2A1, CFHR3, SGSM1, TMC2, SPAG6, TAS2R19, VCX3A, LY6S, TNFSF18, TAL2, TMPRSS3, GRAMD2A, MRPS34, C8orf48, MPO, ITGAD, GALNTL5, CFAP157, PPP3CB, PTP4A1, SLC22A2, SLC15A5, ZFAND4, TTC9B,
TMPRSS4, KRT12, PALMD, NAPSA, EMG1, GCSAML, ANXA2R, MAGEA9B, DEFB124, TMOD4, IHO1, AFMID, EIF2S3B, TMEM132C, FBXL22, RGS8, MUC5AC, LRTM3, TES, RAP2C, CBY2, UGT2B7, IL33, TAS2R60, RAB40AL,
CCL24, IGFBP1, MS4A4E, SESN1, PCDHB6, TPTE, ACSL5, ZNF596, SLC27A4, RPS9, TIGIT, CCDC17, C18orf63, SFTPB, GPR132, TRH, LMAN2, NXPH3, DDN, HHIPL2, RS1, GRHL1, GCSAM, ETF1, SHH,
SHCBP1L, HAVCR1, DKK3, SPATA17, PRELP, YJEFN3, MLH1, ZNF556, TBCE, FGL2, CPN2, MSX2, CIDEA, LGMN, CDC42BPB, EP300, CGB2, RDH8, HTR1B, SERPINB4, CLCA4, DNAJC5B, SPINK9, RPL13, MB,
LBX2, SRRM5, C16orf78, RBBP8NL, AP4S1, CPHXL, CLRN1, CYP3A4, NOP16, GDF9, RPL18, HSD11B1, ZNF593OS, DRC1, TMEM230, SYDE1, ITGAL, FAM240A, SLC32A1, WFDC6, IBSP, CRTAM, GIGYF1, SPRYD7, CACNG1,
BEND2, LOC107986837, IL17B, H3C3, CFAP144, ANKRD62, LRRC25, SCNN1B, SPRR2F, MDC1, PAK2, H2AC8, CCDC177, PEMT, COL19A1, MGP, SLC7A4, LGSN, IL1A, AWAT1, HINT1, MAPRE1, TTR, KRT222, UBE2NL,
TRIM55, FFAR2, NRN1, SRP54, LRP8, OPRM1, TMEM91, SH3BP2, EMP1, DYNC2I1, ADGRF5, SPON2, ADGRE3, SPIN2A, SOX8, LHFPL7, A1CF, RPL3L, GRIN2D, MS4A8, NPIPB2, RSPH4A, PRRX1, JAML, PASD1,
CIMIP3, CIBAR2, SURF1, HDGF, NMUR2, STMND1, GJA5, C1GALT1C1L, VSIR, HRH1, NPIPB9, ZNF703, BTG4, HECTD3, MRLN, HBB, PRDM7, ALKBH6, YAP1, GPRIN2, CCR3, TMEM225B, B3GNT8, TCEAL5, CEACAM20,
CD8B, RPL28, GOLGA6L4, CXorf38, EVI2A, PPIG, IER5L, MS4A15, KCNT2, MFGE8, CYP2W1, ECM1, PRLR, NECTIN4, KLHL1

Silenced gene: ESRRA
